# Furosemide_Hs 766T

Organism: Homo sapiens
Source: Harmonizome dataset Tahoe Therapeutics Tahoe 100M Perturbation Atlas
Set type: drug perturbation
Association: gene-drug perturbation associations by differential expression of gene following drug perturbation
Measurement: gene expression by RNA-seq

Furosemide perturbation in Hs 766T cell line (Tahoe Therapeutics)

Increased expression (100):
- NDRG1 (N-myc downstream regulated 1)
- GPRC5A (G protein-coupled receptor class C group 5 member A)
- NAMPT (nicotinamide phosphoribosyltransferase)
- CD44 (CD44 molecule (IN blood group))
- CLU (clusterin)
- MEF2A (myocyte enhancer factor 2A)
- ANXA2 (annexin A2)
- TMSB4X (thymosin beta 4 X-linked)
- MYOF (myoferlin)
- BHLHE40 (basic helix-loop-helix family member e40)
- AHNAK (AHNAK nucleoprotein)
- SLC5A3 (solute carrier family 5 member 3)
- FTH1 (ferritin heavy chain 1)
- ITGA2 (integrin subunit alpha 2)
- DHRS3 (dehydrogenase/reductase 3)
- ERC2 (ELKS/RAB6-interacting/CAST family member 2)
- ENO1 (enolase 1)
- KIAA1217 (KIAA1217)
- EMP1 (epithelial membrane protein 1)
- DSCAM (DS cell adhesion molecule)
- ESYT2 (extended synaptotagmin 2)
- ARRDC3 (arrestin domain containing 3)
- MBNL1 (muscleblind like splicing regulator 1)
- SMAD3 (SMAD family member 3)
- H1-0 (H1.0 linker histone)
- CUL4B (cullin 4B)
- NFATC2 (nuclear factor of activated T cells 2)
- HLA-A (major histocompatibility complex, class I, A)
- KMT2E (lysine methyltransferase 2E (inactive))
- EZR (ezrin)
- FOXO1 (forkhead box O1)
- AHNAK2 (AHNAK nucleoprotein 2)
- TXNIP (thioredoxin interacting protein)
- ZNF292 (zinc finger protein 292)
- TGM2 (transglutaminase 2)
- YBX3 (Y-box binding protein 3)
- OSMR (oncostatin M receptor)
- LIFR (LIF receptor subunit alpha)
- MARCHF6 (membrane associated ring-CH-type finger 6)
- SEMA4B (semaphorin 4B)
- TPM3 (tropomyosin 3)
- RIN2 (Ras and Rab interactor 2)
- MEGF6 (multiple EGF like domains 6)
- HLA-C (major histocompatibility complex, class I, C)
- PRELID2 (PRELI domain containing 2)
- KLF7 (KLF transcription factor 7)
- CEMIP (cell migration inducing hyaluronidase 1)
- SLC6A6 (solute carrier family 6 member 6)
- PPFIBP1 (PPFIB scaffold protein 1)
- ASPH (aspartate beta-hydroxylase)
- STAT1 (signal transducer and activator of transcription 1)
- KLF5 (KLF transcription factor 5)
- KDM3A (lysine demethylase 3A)
- RB1CC1 (RB1 inducible coiled-coil 1)
- EIF4G2 (eukaryotic translation initiation factor 4 gamma 2)
- CAMK2D (calcium/calmodulin dependent protein kinase II delta)
- TNFRSF10D (TNF receptor superfamily member 10d)
- ZNFX1 (zinc finger NFX1-type containing 1)
- ATP1B1 (ATPase Na+/K+ transporting subunit beta 1)
- HLA-B (major histocompatibility complex, class I, B)
- AFAP1 (actin filament associated protein 1)
- PLAT (plasminogen activator, tissue type)
- AOPEP (aminopeptidase O (putative))
- PLEC (plectin)
- ETS2 (ETS proto-oncogene 2, transcription factor)
- ANGPTL4 (angiopoietin like 4)
- PDGFB (platelet derived growth factor subunit B)
- DUSP6 (dual specificity phosphatase 6)
- IRF2BP2 (interferon regulatory factor 2 binding protein 2)
- STAU1 (staufen double-stranded RNA binding protein 1)
- DCUN1D3 (defective in cullin neddylation 1 domain containing 3)
- RIPK2 (receptor interacting serine/threonine kinase 2)
- HOOK2 (hook microtubule tethering protein 2)
- IGF2 (insulin like growth factor 2)
- SLK (STE20 like kinase)
- SYNJ2 (synaptojanin 2)
- KCNK1 (potassium two pore domain channel subfamily K member 1)
- ANXA11 (annexin A11)
- RPS3 (ribosomal protein S3)
- CSNK1A1 (casein kinase 1 alpha 1)
- MTSS1 (MTSS I-BAR domain containing 1)
- LOC112694756 (uncharaterized LOC112694756)
- EEF2 (eukaryotic translation elongation factor 2)
- ABTB2 (ankyrin repeat and BTB domain containing 2)
- EPHA2 (EPH receptor A2)
- NAP1L1 (nucleosome assembly protein 1 like 1)
- GNAI3 (G protein subunit alpha i3)
- SLTM (SAFB like transcription modulator)
- PJA2 (praja ring finger ubiquitin ligase 2)
- BCL2L1 (BCL2 like 1)
- RIOK3 (RIO kinase 3)
- GBP4 (guanylate binding protein 4)
- PODXL (podocalyxin like)
- NTSR1 (neurotensin receptor 1)
- SERPINE1 (serpin family E member 1)
- PDK3 (pyruvate dehydrogenase kinase 3)
- TMTC2 (transmembrane O-mannosyltransferase targeting cadherins 2)
- ERO1A (endoplasmic reticulum oxidoreductase 1 alpha)
- FNIP1 (folliculin interacting protein 1)
- PHF21A (PHD finger protein 21A)

Decreased expression (100):
- TIMP3 (TIMP metallopeptidase inhibitor 3)
- CD55 (CD55 molecule (Cromer blood group))
- TMSB10 (thymosin beta 10)
- ALCAM (activated leukocyte cell adhesion molecule)
- PTMA (prothymosin alpha)
- PDLIM5 (PDZ and LIM domain 5)
- INTS6 (integrator complex subunit 6)
- HERC4 (HECT and RLD domain containing E3 ubiquitin protein ligase 4)
- DPYD (dihydropyrimidine dehydrogenase)
- POTEF (POTE ankyrin domain family member F)
- KCNMA1 (potassium calcium-activated channel subfamily M alpha 1)
- PLS3 (plastin 3)
- HSPA5 (heat shock protein family A (Hsp70) member 5)
- RPS6 (ribosomal protein S6)
- PALLD (palladin, cytoskeletal associated protein)
- HSPG2 (heparan sulfate proteoglycan 2)
- IL1RAPL1 (interleukin 1 receptor accessory protein like 1)
- ADAMTS6 (ADAM metallopeptidase with thrombospondin type 1 motif 6)
- LDHA (lactate dehydrogenase A)
- RPLP1 (ribosomal protein lateral stalk subunit P1)
- SLC35F3 (solute carrier family 35 member F3)
- UTRN (utrophin)
- ANO1 (anoctamin 1)
- FTL (ferritin light chain)
- ITGA6 (integrin subunit alpha 6)
- ZMYND8 (zinc finger MYND-type containing 8)
- CDK6 (cyclin dependent kinase 6)
- DGKH (diacylglycerol kinase eta)
- EIF4G3 (eukaryotic translation initiation factor 4 gamma 3)
- FUT8 (fucosyltransferase 8)
- PSD3 (pleckstrin and Sec7 domain containing 3)
- RPS25 (ribosomal protein S25)
- FLNB (filamin B)
- TPM4 (tropomyosin 4)
- ZCCHC7 (zinc finger CCHC-type containing 7)
- HMGA2 (high mobility group AT-hook 2)
- SH3BGRL3 (SH3 domain binding glutamate rich protein like 3)
- RPS23 (ribosomal protein S23)
- RPL31 (ribosomal protein L31)
- PKM (pyruvate kinase M1/2)
- ZSWIM6 (zinc finger SWIM-type containing 6)
- KRT17 (keratin 17)
- S100A10 (S100 calcium binding protein A10)
- RASAL2 (RAS protein activator like 2)
- SULF2 (sulfatase 2)
- ENO2 (enolase 2)
- VDAC1 (voltage dependent anion channel 1)
- WASF2 (WASP family member 2)
- CYB5R3 (cytochrome b5 reductase 3)
- HSP90B1 (heat shock protein 90 beta family member 1)
- RPS24 (ribosomal protein S24)
- RPL11 (ribosomal protein L11)
- RPS29 (ribosomal protein S29)
- RCOR1 (REST corepressor 1)
- SULF1 (sulfatase 1)
- S100A2 (S100 calcium binding protein A2)
- PRSS23 (serine protease 23)
- TINAGL1 (tubulointerstitial nephritis antigen like 1)
- RPLP2 (ribosomal protein lateral stalk subunit P2)
- MBOAT2 (membrane bound glycerophospholipid O-acyltransferase 2)
- RPL23 (ribosomal protein L23)
- HMGA1 (high mobility group AT-hook 1)
- DKK1 (dickkopf Wnt signaling pathway inhibitor 1)
- SPINK5 (serine peptidase inhibitor Kazal type 5)
- HM13 (histocompatibility minor 13)
- SRGAP1 (SLIT-ROBO Rho GTPase activating protein 1)
- C4BPB (complement component 4 binding protein beta)
- EEF1D (eukaryotic translation elongation factor 1 delta)
- RAP1B (RAP1B, member of RAS oncogene family)
- IARS1 (isoleucyl-tRNA synthetase 1)
- KIAA1671 (KIAA1671)
- TMBIM1 (transmembrane BAX inhibitor motif containing 1)
- DOCK9 (dedicator of cytokinesis 9)
- MDK (midkine)
- IFI27 (interferon alpha inducible protein 27)
- EGFR (epidermal growth factor receptor)
- NCKAP5 (NCK associated protein 5)
- IBTK (inhibitor of Bruton tyrosine kinase)
- RPS13 (ribosomal protein S13)
- F3 (coagulation factor III, tissue factor)
- RAB2A (RAB2A, member RAS oncogene family)
- EFHD2 (EF-hand domain family member D2)
- RPL34 (ribosomal protein L34)
- DLG1 (discs large MAGUK scaffold protein 1)
- GUK1 (guanylate kinase 1)
- S100A11 (S100 calcium binding protein A11)
- FSCN1 (fascin actin-bundling protein 1)
- TAGLN2 (transgelin 2)
- HIVEP1 (HIVEP zinc finger 1)
- ITSN1 (intersectin 1)
- PDS5B (PDS5 cohesin associated factor B)
- N4BP2L2 (NEDD4 binding protein 2 like 2)
- RABGAP1L (RAB GTPase activating protein 1 like)
- SLCO1B3-SLCO1B7 (SLCO1B3-SLCO1B7 readthrough)
- FRMD6 (FERM domain containing 6)
- FBXO11 (F-box protein 11)
- RPS14 (ribosomal protein S14)
- RPS17 (ribosomal protein S17)
- GNAS (GNAS complex locus)
- PHLDB2 (pleckstrin homology like domain family B member 2)
